Compound: 5114445
Species: Homo sapiens
Database: DSigDB
Evidence: expression signature from Connectivity Map microarrays

Down in MCF7 cells (7):
- MIR22HG (MIR22 host gene)
- MIR22 (microRNA 22)
- RET (ret proto-oncogene)
- POLQ (DNA polymerase theta)
- SRSF6 (serine and arginine rich splicing factor 6)
- CXCL12 (C-X-C motif chemokine ligand 12)
- CCNE2 (cyclin E2)

Up in MCF7 cells (8):
- CD55 (CD55 molecule (Cromer blood group))
- CYP1A1 (cytochrome P450 family 1 subfamily A member 1)
- CYP1B1 (cytochrome P450 family 1 subfamily B member 1)
- DDIT3 (DNA damage inducible transcript 3)
- DDIT4 (DNA damage inducible transcript 4)
- INHBE (inhibin subunit beta E)
- RHOBTB3 (Rho related BTB domain containing 3)
- SLC7A11 (solute carrier family 7 member 11)
